Set: vemurafenib DB08881 human GSE37441 sample 2560
Species: Homo sapiens
Database: Enrichr library Drug Perturbations from GEO
Study: GSE37441
Set type: genes differentially expressed after treatment with a drug or compound
Resource: http://www.ncbi.nlm.nih.gov/geo/

Up-regulated or higher (236):
ANOS1, ZFP90, HERC6, NNMT, ISG15, NFIL3, JAG1, ZNF358, AKR1C3, COA5, NDUFA11, DDIT4, IFIT2, KLK5, NUPR1, DNAL4, A4GALT, MXD4, BHLHE41, OARD1, USE1, CCT6B, TMEM134, HEG1, MLLT11,
SVBP, BORCS8-MEF2B, GBP2, TRIB3, IFI16, LXN, TXNIP, CCNB2, ACTBL2, ADM2, IFT74, TRIM22, RNF20, ID3, ZNF558, SARS1, KLHDC8B, TMEM187, KLF4, ZYG11B, ARHGEF5, RAB5B, PLEKHS1, SCNN1A, ALDH1A1,
PIR, FOXO4, ULK1, HMGCS1, DGCR6L, GPT2, CEBPD, GLT8D2, HIBADH, WASHC3, RHBDD2, CBX4, CDC25C, ZFYVE26, ABCA1, DENND5B, LMO4, NUDT14, MYLIP, LAMA5, PTGIS, IFIT1, RNF144B, TMEM59, OASL,
HCFC1R1, AAMDC, CD24, FILIP1L, GSE1, HMOX1, HDAC6, VASN, SLC15A3, LIPG, RAB40B, RPL13A, CELSR2, MICALL1, EPSTI1, WARS1, MKX, DAB2, CITED2, PGBD3, SHMT2, C1RL, KCNB1, HMGCL, ABITRAM,
CBLB, CEP70, CREBRF, IFI35, RGS2, IDH1, ANKMY2, DHRS4-AS1, LOC100129550, CCL2, ETFRF1, SPARC, MN1, CNTNAP1, ELF3, NFKBIA, SPSB3, CEBPB, NFRKB, GCC1, IFNGR1, IFIT3, EEF1G, BGN, DEFB1,
TNFAIP2, PLAAT4, CASTOR1, GAS1, PIM1, NREP, WFS1, CLIC3, TRAPPC6A, SAMD9, KLHL14, PRKAB2, PAPLN, ODAD2, KIF20A, PARP14, ASAP3, SNORD13, HINT2, NDUFS4, PCK2, BCL6, CTH, NDE1, MGP,
GFOD1, SSPN, FIS1, ULBP1, ST6GALNAC2, TUBD1, DIO2, TENT5A, GFPT2, PCMTD2, APOBEC3B, SOX4, CYB5D2, IFI44L, DNASE2, ACOT13, ASNS, MTMR11, TPMT, STAT2, ANKRA2, SIX5, SLC1A5, SNAI1, JUNB,
SMIM26, NFE2, CFB, ZNF581, PARP9, DHRS3, LMO1, TRIM6, ARID5B, VAV3, EFNA1, PDGFRB, MTHFR, C2CD5, BCKDHA, TSC22D3, FRG1, DNAAF9, PRRT2, PFKL, PIMREG, C1QTNF5, DDB2, HBP1, FSTL1,
BCL3, MTHFD2, DPF2, C5orf34, DDIT3, EFNA4, MARS1, IFITM1, IGBP1, IFI44, MX1, YPEL5, COL1A2, NIPAL3, CIRBP, CEP44, IRF9, ATG14, BLOC1S1, GGPS1, RSL24D1, ID1, KRT19, ZNF446, AP5S1,
JDP2, PHF21A, BMP2, EP300, AMOT, PIGQ, RSRP1, MX2, WHR1, PET100, DCTN2

Down-regulated or lower (364):
ACOX2, ADAM8, ADRB2, AEN, AFG2B, AGMAT, AHSA1, AJAP1, ALDH1A3, ALDH1B1, AMD1, ANGPTL2, ANKRD1, APEX2, APOBEC3G, ARHGAP22, ARHGEF10, ARK2C, ARL4C, ARSJ, ASAP2, ATP6V0A1, BAG3, BCAR3, BCL2L1,
BLACAT1, BOP1, BRIX1, BUD23, BYSL, CABLES1, CALM1, CAMK2N1, CARD10, CARD19, CCDC86, CCDC88C, CCDC9B, CCN1, CCN2, CCND1, CCND3, CCT2, CD44, CD58, CD83, CDC42EP2, CDC45, CDCA4, CDCA7,
CDT1, CEMIP, CERS2, CGAS, CHAF1A, CHST15, CHST7, CHSY1, CLDN1, CLUH, CNIH3, CRACR2B, CRTC1, CSF2, CTPS1, CXCL1, CXCL8, CYGB, CYP24A1, CYSRT1, DCTPP1, DDAH1, DDIAS, DDX21, DEPTOR,
DFFB, DHFR, DKC1, DKK1, DNAJA1, DNAJB11, DNAJB6, DSCC1, DUS3L, DUSP5, DUSP6, E2F3, EFHD2, EGR1, EHD1, EHD4, EI24, EIF2B2, EIF4A1, EIF5A2, ELOA, ELOVL6, EMP1, ENC1, EPHA2,
ERRFI1, ETV4, ETV5, EVA1A, EXOSC2, EXOSC4, F3, FAM174B, FEN1, FEZ1, FGFBP1, FHOD3, FJX1, FKBP11, FKBP4, FMNL2, FOSL1, G0S2, GABBR2, GADD45A, GEMIN4, GINS3, GLIPR1, GNA15, GPAT3,
GPATCH4, GPR3, GPRIN1, GRWD1, GTPBP4, HEATR1, HK2, HNRNPAB, HNRNPF, HPCAL1, HS3ST1, HSPA1B, HSPA8, HSPH1, ICAM1, IDH3A, IER3, IFNGR2, IL13RA2, IL1A, IL1B, IL4R, IL6, IMP3, IMP4,
INAVA, IRAK2, IRS1, ITGA2, JUN, KCNJ2, KCNK3, KCNN4, KHDRBS3, KLC1, KLHL36, KLHL42, LDLR, LIF, LMNB1, LPL, LPXN, LRIG1, LRP8, LRRFIP1, LRRN4, LTB, LTBP2, LYAR, LYPD6,
LYPD6B, MAFF, MALL, MANCR, MARCHF3, MARCHF4, MAT2A, MCM10, MCM4, ME2, MEX3B, MGAT5, MICA, MICAL2, MIR1282, MIR221, MLKL, MLPH, MMD, MOB3A, MPP4, MRPL14, MRPL17, MRTO4, MSH6,
MYC, MYO10, MYO1B, NAA60, NCLN, NDFIP2, NEDD4L, NFE2L3, NIBAN2, NIFK, NIP7, NIPAL1, NLN, NOC3L, NOG, NOLC1, NOP16, NOP58, NPAS2, NR2C2AP, NSUN2, NT5E, NXT1, ODC1, ORAI1,
PALS2, PAQR4, PDCD2L, PDXP, PES1, PHLDA1, PHLDA2, PLAT, PLAU, PLAUR, PLLP, PMEPA1, PNO1, POLE2, POLR1E, POLR3E, PPIF, PPIL1, PPP1R14C, PPRC1, PRMT3, PRR7, PTGER4, PTPRE, PTRH2,
PUF60, PUM3, PUS1, PUS7, PXYLP1, RABEPK, RCL1, REEP3, RFWD3, RGS4, RHBDF1, RILPL1, RRM2, RRP15, RRP1B, RRS1, SAMD3, SCARNA27, SCG2, SCHIP1, SERPINE1, SERTAD4, SFXN1, SH2B3, SH3PXD2A,
SHISA2, SINHCAF, SIRPB1, SIRPD, SLBP, SLC19A1, SLC1A3, SLC20A1, SLC25A19, SLC25A22, SLC2A3, SLC30A1, SLC35G1, SLCO4A1, SLFN11, SLIT2, SMCO4, SNAP25, SNHG17, SNORA24, SNORA61, SNORD104, SNORD12C, SNORD36C, SNORD57,
SOCS1, SOWAHC, SPINT2, SPRED1, SPRED2, SPRY1, SPRY2, SRA1, SRGAP1, SRM, SRSF1, SRSF7, SSR3, STAMBPL1, STARD3NL, STK39, STMN3, STX1A, TENM4, TFAM, TFAP2C, TFPI2, TFRC, TGFA, TGFBR2,
THAP10, THBS1, THEM6, TIMM8A, TLCD3A, TMEM158, TMEM185B, TMEM200A, TNFRSF10A, TNFRSF11B, TNFRSF12A, TNFRSF21, TNIP1, TOMM40, TOR3A, TRIB2, TRMT1, TSPAN18, TTC27, TTLL12, TUBGCP4, TWNK, TXLNG, UBASH3B, UBIAD1,
UCK2, UHRF1, UNG, URB2, USP36, VGF, WNK4, WWTR1, XDH, YRDC, ZMYND19, ZNF121, ZNF593, ZNF668
